# Sufentanil

Organism: Homo sapiens
Source: Enrichr library LINCS L1000 Chem Pert Consensus Sigs
Set type: genes differentially expressed after treatment with a drug or compound
Resource: https://maayanlab.cloud/sigcom-lincs/#/Download

Up-regulated or higher (246):
ABCC4, ABHD2, ABHD3, ACKR1, ACO1, ACSL3, ADAMTS1, ADGRE5, ADI1, AGR2, AK1, AKAP12, ALDH1A3, ALDH7A1, ANK2, ANK3, APLP2, ARF3, ARHGAP45, ARHGEF6, ARPP19, ASL, ATP2A3, ATP6V0E2, ATP8A1,
BANK1, BMP2, C1R, C1S, CA12, CACNA1D, CADM1, CCL18, CCL19, CCND1, CD9, CDH1, CEACAM6, CH25H, CHI3L1, CHMP6, CHST2, CLDN7, COBL, COL15A1, COTL1, CRISPLD2, CTNND2, CTSK, CYFIP2,
DBI, DGKD, DHX32, DLD, DMBT1, DYNC1LI2, E2F2, ECI2, ERBB3, ERMP1, EZR, FA2H, FABP7, FADS3, FAM13A, FLOT2, FOXA1, FRYL, FXYD3, FYB1, G0S2, GADD45B, GALC, GALNT12, GALNT7,
GANAB, GAS7, GCHFR, GCLM, GDF15, GNG11, GOLIM4, GOLM1, GPRC5A, GRK5, GSTM3, GSTT1, HACD2, HAT1, HMGN3, HMOX1, HSPA8, ICAM1, IDE, IDH1, IFT57, IGFBP5, IKBKE, IKZF1, IL27RA,
IL32, IL6, INHBA, IRS2, ITGAV, ITPR1, KANK1, KANK2, KRT18, KRT19, KRT7, LAMA4, LAP3, LBH, LIMCH1, LMNB1, LTB, LXN, MAGEA1, MAGEA12, MAGEA3, MAGEA6, MAGI2, MAN1C1, MAOA,
MAP7, MAPK13, MARCKSL1, MBOAT7, MCCC2, MEF2C, MKNK2, MLXIP, MMP9, MOXD1, MSRA, MT1M, MUC1, MYH11, NAAA, NCALD, NCKAP1L, NDRG1, NEBL, NLGN4X, NRN1, NT5E, OGDHL, PAPOLA, PCDH17,
PCDH9, PDE10A, PDIA6, PFKL, PFKM, PHYH, PIP, PKIA, PLA2G2A, PLCE1, PLEKHB1, PLEKHB2, PLOD2, PNKP, PODXL, POLG2, POSTN, PPOX, PPP1R2, PRAME, PROM1, PRR15L, PSIP1, PTPRN2, RAB17,
RABEP2, RABGAP1L, RAD23B, RARRES1, RBM3, RCBTB1, RETREG1, RHOBTB3, RRAGD, RTN1, RUNX1, SATB2, SCGB1A1, SCNN1B, SERHL2, SERPINA3, SERPINE2, SFRP1, SFRP4, SGK1, SH3YL1, SKAP2, SLC12A2, SLC16A6, SLC1A1,
SLC20A1, SLC26A2, SLC26A3, SLC2A1, SLC2A3, SLC38A1, SLC4A4, SNTB2, SOBP, SOCS1, SOD2, SORD, SPINT2, SPOCK1, SPP1, SPRY2, ST14, STC1, STEAP3, STK39, SUCLG2, SYNE1, SYNM, TCIM, TFF1,
TFF3, TFPI2, TGFBI, TGM2, TM9SF3, TMPRSS2, TMSB15A, TNC, TPSAB1, TRPM4, TSPAN1, TSPAN13, TUBB2B, TWF1, TXNIP, UCHL1, UCP2, VLDLR, WFDC2, WIPF1, WWOX

Down-regulated or lower (249):
AADAC, ABCB1, ABCG2, ACKR4, ACVR1, ADGRG2, ADH1B, ADIRF, ADRB2, AGTR1, AHR, AKR1B10, AKR1C3, AKT3, AMIGO2, AMOTL2, ANXA10, ANXA4, ANXA5, APOBEC3G, ARHGDIB, ARHGEF3, B3GNT2, BBOX1, BEX1,
BMP4, BST2, BTG3, CACNA2D3, CALD1, CARMIL1, CASP1, CAVIN2, CCL20, CCL4, CD1D, CD36, CD40, CD69, CD74, CDC25B, CDH2, CFB, CGRRF1, CHGA, CHIC2, CHST15, CLEC2B, CLU, CORO1C,
CPA3, CPB1, CRABP2, CST1, CSTA, CTSG, CXCL1, CXCL2, CXCL3, CYCS, CYP27A1, CYP3A5, DACH1, DAPK1, DCUN1D4, DDIT3, DDX21, DKK1, DLK1, DNAJA3, DNAJB4, DNAJB9, DPH2, DPP4, DUSP11,
DUSP2, EIF3H, ELOC, EREG, FGF9, FGL1, GABRP, GALNT14, GAPDH, GAS1, GASK1B, GATA6, GATM, GIPC2, GJA1, GLIPR1, GOLT1B, GPX7, GUCY1A1, GUCY1B1, HAND1, HERC5, HLA-DRB1, ID4, IER5,
IFI27, IFI44, IFI44L, IFITM1, IGFBP1, IGLL1, IL15, IL18, IPO13, ISL1, JADE3, JCAD, KAZN, KIF14, KLK10, KLK6, KLK8, KRT23, KRT5, L3MBTL1, LAMP5, LAPTM4B, LPAR6, LRRC17, LSM1,
LY6E, LYPD1, MAFB, MAFF, MATN2, MCOLN3, MEFV, MGST3, MMP1, MMP7, MMRN1, MS4A4A, MSLN, MTMR11, MYRF, NANOG, NCAM1, NDUFA6, NECTIN3, NEFH, NEFM, NFATC4, NFKBIE, NOP53, NPIPA1,
NPR2, NSG1, OLFM4, OPHN1, PAK1, PALB2, PAM16, PCSK2, PCSK6, PDGFC, PDGFD, PEA15, PECR, PHACTR1, PHLDA1, PJA1, PLEKHG3, PLIN2, PLK2, PLXNC1, PNMA2, POLR1D, PPIF, PPP1R15A, PRKCH,
PRNP, PSTPIP2, PTX3, PUF60, PYCARD, RAB23, RAB38, RBP1, REG3A, RFNG, RHOBTB1, RNASE1, RNF43, RPL14, RPL29, RPL35, RPL36, RPS5, RPS8, S100A8, S100A9, S100P, SAMSN1, SCD5, SCML1,
SELENOP, SERPINB2, SERPINB5, SIRT3, SLC16A1, SLC2A10, SLPI, SMAD6, SMTN, SNAI2, SNAP25, SNRPD2, SNRPG, SNTB1, SPINK2, SPON2, SQLE, SRC, SRGN, SSR4, SST, STAB1, STAR, SULT1C2, SULT2A1,
SYT1, TANK, TARP, TBX3, TEX30, TGFBR2, THBS1, TIMM9, TIMP3, TKTL1, TLE4, TLR4, TM4SF4, TMEM176B, TMEM38B, TNFSF10, TNFSF4, TRAM1, TRPC1, TUBB2A, VNN1, VSNL1, WASHC4, WT1
